Silenced gene: BRIX1
Species: Homo sapiens
Database: CM4AI KOLF21J CRISPRi Gene Perturbation Atlas, Harmonizome

Up-regulated genes (326):
CSNK2A3, DBH, GRB14, BICD1, CLIP2, SMKR1, ANO9, ANKRD61, DOK7, TSPAN1, IL5, CXorf58, GJC2, H3C13, FAM178B, CLEC4G, DYDC2, CNGA4, SPNS2, POP7, CCN6, MAP3K19, CRYBB3, SLC4A10, P2RY13,
PSKH2, GLT6D1, TMEM278, SMARCB1, RUNDC3A, MEIS1, PPP3CB, EMC6, RASGRP2, TMPRSS11F, NRCAM, BMP2, MS4A6E, GGH, TM4SF18, RHEB, MPL, QNG1, SMIM17, DEFB108B, ARMCX6, C10orf90, PSMD3, PYCR3, GMPR,
PAX7, SYTL3, PNMA3, ASAH2, NDUFS3, MUC20, SYBU, ATP6V1G2, LPO, FCMR, TEF, TGM3, ZNF554, SNTN, NXPH4, ARK2C, SH3RF3, CHRNB4, CRYBB1, NOS2, NEK9, IL27, GLRA3, C2, RAB3A,
DDX52, ASCL5, SPDYA, CLDN23, SPATC1, CFAP141, ATP6V1B1, SIGLEC1, FUNDC1, RAB40B, TACR3, KCNK7, RBBP6, RNF185, STX11, C1orf167, RHOXF2, OVOL3, FOXP3, WNT4, CENPA, NHLH1, CHRNA4, RNF114, BUB1,
TMIE, ATXN7L2, FLAD1, ADRA1B, RBBP8NL, PPP1R2, TTC36, SELPLG, ZNF835, IL19, MATCAP2, IL18, OR2T8, OR52A5, AREG, PCDH17, SNAP23, TUBA4A, C2CD4A, BBX, XKR9, PLET1, UTS2, ALDH3A2, ERLIN2,
SLC26A4, SLC46A2, ZC2HC1B, DCAF12L2, SIN3B, PRICKLE4, GPR162, TMC2, SEC22B, APOA1, KLHDC1, ARHGDIB, GPD1L, UPB1, SNRPA, DCDC2B, CFAP100, ZBTB9, ASTL, CPB2, LIPF, FBXO8, DLX3, CATSPERT, HNRNPA3,
KDM6B, CCDC17, REM2, CCDC187, FYB1, KRTAP13-4, SMIM36, KCNH3, SLC7A9, FOXI2, INHBC, ZNF724, ETV2, TDRD9, PWWP4, SPRR1B, NELL2, ARAP2, PCDHGB7, RBM12, PCDHGB6, MAB21L3, LGSN, KLB, HBS1L,
STMND1, SCN3B, C10orf95, IL17F, SLC16A7, SIX2, PRKAG2, THTPA, FMOD, PRDM1, LHFPL7, ERMN, SPATA22, GPR75, UPP2, TMEM94, TCF7, ENPP6, SERPINB3, ACOX2, ANGPTL4, SLC28A1, APOA2, CXCL2, STARD8,
TBC1D15, LYVE1, ABCB10, XRCC5, AP1S1, SGSM3, TNFSF9, TPGS2, ARPC3, SLC35F4, DRC10, DDX49, DUSP18, HARS1, CPM, TMEM154, GINM1, PPIL1, RGPD3, RAPSN, CACNB3, ACCS, RPGRIP1, ADK, AOX1,
SPMIP8, DEPDC7, CD5, WNT3A, HCST, NR1I3, ALDH3A1, COX8C, TMEM151A, EVI5, RPS10, PRAM1, RASGEF1C, ZNF408, RHCG, UGT1A8, GPRC5A, TMEM151B, TAGLN2, IFTAP, TRPM2, AMN, TNKS2, TLR2, PIH1D2,
VCX3B, KIAA2012, VPS33A, GRM1, PRH1-TAS2R14, PSORS1C1, HS3ST6, IRF2BP1, TTLL2, TLCD2, PCDHGB3, R3HDML, RHCE, DNAH1, KCNE5, DISP2, KCNAB1, IFI16, KCNC2, NUDT18, RECQL, RBM46, SPATA2L, MYORG, H4C6,
RUNX3, LCNL1, NPEPPS, ZNF8, FOXD4L5, SYCE3, PPTC7, UPF1, ART4, GREM1, RELL1, PSORS1C2, RIPK2, SVIL, BAIAP3, DXO, C3orf80, RASGRF2, FKBP6, FBXO47, SERPINE3, ALAD, IGF2BP2, ASPSCR1, KCNA3,
TGOLN2, PCDHGA10, CHST4, PLGLB2, ELOVL3, GNG3, GNAI1, SLC22A13, CYP27B1, PPP1R14C, EFCAB12, IFNL4, IL23A, DNAAF19, SLC6A13, UBXN10, THEM6, RGS18, AKR1B15, CIMIP5, C1QL3, OVCH1, POGK, FAM180B, LONRF2,
BTN3A3
